# CPC005 VCAP 24H-etilefrine hydrochloride-10.0

Organism: Homo sapiens
Source: Enrichr library LINCS L1000 Chem Pert
Set type: genes differentially expressed after treatment with a drug or compound
Resource: https://clue.io/

Up-regulated or higher (9):
RRP12, IGFALS, IFT81, MAP2K7, BABAM2, ZNF821, PHC1, GAP43, CFAP298

Down-regulated or lower (16):
NR3C1, GJB3, WASHC3, ALDH4A1, ATP2B2, SPTAN1, AKT1, CRY2, CACNA1I, HDGFL3, AGXT, MTCL1, CDKN2D, BRF2, CD3E, ASAP3
